# MET_knockout_258_GSE25583

Organism: Homo sapiens
Source: Enrichr library Kinase Perturbations from GEO
Set type: genes differentially expressed after knockdown, knockout, mutation or overexpression of the named gene
Resource: http://www.ncbi.nlm.nih.gov/geo/

Up-regulated or higher (300):
ABCD3, ABCF3, ABCG5, ADAMTS2, ADGRE5, AGTR1, AKR1C3, AKR7A2, ALDH2, ALDH4A1, AP2A2, APMAP, ARHGAP6, ARIH2, ARL6IP1, ART4, ASAH2, ASS1, ATG5, ATP6V1B2, AVPR1A, AXIN2, BAG4, BCKDHA, BCL10,
BGN, BMAL1, BNIP3L, BRI3, BTBD6, C8G, CASC3, CAT, CBLC, CCDC120, CCDC28B, CCDC68, CD300A, CDC42EP4, CDHR5, CENPM, CEP19, CEP57L1, CHCHD5, CHMP1B, CHST15, CISH, CLCN7, CLDN12, CLIP1,
CLPX, CMAS, CMTR2, COL4A2, COMMD4, CRYBG1, CSAD, CTDSP1, CUEDC2, CYP27A1, CYP2E1, CYP4V2, CYTH3, DCAKD, DCXR, DELE1, DESI1, DHRSX, DHX36, DIAPH1, DNAJB12, DNASE1L3, EDNRA, EHD3, EIF2B2,
EIF3F, ELOC, ELOVL5, EMP1, EVA1A, EXD2, EXOC7, EXTL2, F9, FAF2, FAH, FAM171B, FAM180A, FASTKD1, FBXL3, FBXL4, FBXO6, FHL2, FIZ1, FLII, FMO1, FNIP1, FOXA1, G6PC1, GAA,
GAK, GALT, GARRE1, GCH1, GGNBP2, GIMAP1-GIMAP5, GNE, GNMT, GPATCH1, GPC3, GPLD1, GPX3, GSTK1, GSTZ1, GTPBP3, H6PD, HAAO, HDGF, HES1, HEXIM1, HEY1, HIGD2A, HMGCL, HPD, HSD3B7,
HSPB8, HTATIP2, HTRA2, ICMT, ID2, IDH2, IFT52, IGFBP4, IKBKB, IMPACT, ING4, INTS4, IRF2, IVD, IYD, KIAA0232, KLF13, LAMP2, LBP, LPL, LRP10, LRRC41, LSM10, LY6E, MACROD1,
MAN2B1, MAP2K4, MAT1A, MFGE8, MKNK2, MMD2, MOB2, MPND, MRPS23, MSMO1, MTDH, MTHFD1, NARF, NAT1, NCALD, NDRG1, NDUFA10, NDUFV1, NFKB1, NKAPD1, NOTUM, NRP1, NSMAF, NSUN4, NTPCR,
NUB1, NUCB1, NUDT16, NUDT4, NUPR1, OAT, OAZ1, OPTN, OS9, PARP16, PCGF1, PCOLCE, PCYT2, PDLIM1, PDP2, PEF1, PHLDA1, PIGQ, PIP4K2C, PLG, PPM1D, PRELP, PRNP, PROC, PSKH1,
PTPMT1, RAB24, RAB34, RALBP1, RANBP10, RAP2C, RFXAP, RHOU, RIMOC1, RND3, RNF103, RNF145, RNF44, RNF5, ROBO1, RPS27A, RUBCN, SAMD9L, SEC14L4, SEC16A, SEC24B, SELENBP1, SEPTIN9, SERPINA10, SERPINF1,
SETDB1, SF3B3, SIDT2, SLC16A10, SLC17A4, SLC19A2, SLC1A4, SLC22A1, SLC25A10, SLC25A25, SLC27A5, SLC33A2, SLC6A13, SMAD4, SNN, SNX9, SPATA2L, SPTSSA, SRR, TAPT1, TAX1BP1, TBCB, TCF21, TECR, TFIP11,
THAP11, THOC5, THTPA, TIMM44, TM6SF2, TM7SF2, TMBIM6, TMEM127, TMEM183A, TMEM204, TMEM230, TMEM38B, TMEM62, TMEM97, TMPRSS6, TNFSF13B, TOB1, TOMM22, TRAF4, TRAP1, TRIM41, TRIM8, TSNAX, TTPA, UBAP1,
UBC, UBL3, UBL7, UROD, USB1, USP3, USP47, VPS33B, VWA5A, VWF, WBP2, WDR45, XDH, XPA, XPR1, YKT6, ZBTB24, ZFAND3, ZHX1, ZNF12, ZNF32, ZNF394, ZNF524, ZNF717, ZNF878

Down-regulated or lower (300):
PDS5B POC1B TTC17 YTHDF1 ZMYND8 TRIP12 ELP1 MNS1 UBAC1 OGDHL POP5 MMP14 AHCY ATP1B3 UGGT1 CSNK2A1 ERG PIK3CB C11orf58 RPL35A CDT1 PRSS8 MIF HAT1 ANXA2
ACER3 FTH1 CIAPIN1 ARF1 ORC6 PTGES3 PSMG2 PGP TXLNA FAM111A PPA1 SUPV3L1 POFUT1 WNT2 TUBGCP2 TMEM65 IRAG2 THOC3 SLC25A17 ERP29 COPS3 MRPL52 DNAJC4 ANAPC4 NDUFB4
IKBIP RBM4 MIOS FASTKD5 MVD CDK2AP1 TRMT61A NDUFB10 SRPK1 POLR2G IER3 CHCHD4 RPS20 CHORDC1 PSAT1 KDELR3 RP9 ZER1 RPLP2 KAT8 RAB3D EMG1 TIMM10B CNIH4 SRSF3
ACTB NMD3 EHD4 GTF2E2 ODC1 NUTF2 UBE2M AARS1 NANOS1 RPS6KA1 RER1 NDUFAF4 FEN1 GLB1 SPINK1 MARCHF8 KLHDC10 MSH6 CDC42SE1 NCOA1 H2AC21 QRSL1 KPNB1 TBC1D24 ADAM17
IL10RB CCND2 ALKBH8 CNPPD1 DDX24 MCM2 MOB3A HNRNPC RACK1 POLR1H CDIPT TNS4 POGLUT2 SLC35A4 NRDC STX4 FANK1 UBE2Z PALLD HSDL1 UQCC2 TFEC TIMM8A PDE6H OR10H1
TAF9B CINP EXOC3 SLC30A1 RPS26 FIGNL1 MAGOH NOC4L UTP4 RPL19 PTRH2 STYX MRPL15 EMC2 NT5C3A NDUFV2 CELSR1 UBA5 GTF2F1 TSEN15 ZNF672 TSLIG1 PRPF6 CCND1 ZFP82
SCRT1 DCUN1D5 LSM3 TMIE UBXN6 SLPI EXOSC8 SFXN1 SNF8 NME1 TRAPPC2L ASTE1 MIS18A ACOX2 OSGEP LRP2 PARP3 MOGS CELF2 RBM28 THOP1 TBC1D10B PAFAH1B3 TPP2 ASB2
CCDC134 NAP1L4 GPC4 NUBP1 ZFP36 ACER2 UBE2D2 OMA1 CHCHD1 ADPRH VPS36 MAPRE1 SERPINH1 INTS7 ARHGAP1 TMEM109 DND1 DBR1 DDB1 BLVRA MRPL20 PRMT3 RAB32 HJURP FAM20B
HUS1 MRPL18 EBI3 FNTB SLC27A3 SHROOM2 HSPBAP1 ZEB1 ATP6V1A NR0B1 ATP6V0A2 GNG8 PRELID3B BDH2 PABPN1 CSTB FUOM SCARB2 RPS9 BZW2 RBFOX2 SRP72 CDR2 ZNF574 MICAL2
NANS SF3A3 ZKSCAN3 TRMT2A EED MSL1 PPP2CA RPL38 HSPH1 POLR1E ACTN1 SCAF8 MORC3 PELO AP2M1 OLFML1 PPIF DDX3X PKM ABCE1 NDFIP2 PLXNA2 ATPSCKMT GFUS HNRNPAB
LMO4 NGDN TTR WDR1 SAP130 CIC TAF12 MARCO RABGGTB ALKBH2 RPS24 ACO2 CHST9 BRIP1 LOC102288414 FAM222B HAUS6 TRIM56 CENPB LSM12 ABHD2 SLC39A1 TPD52L2 OTUD6B GRHPR
HYPK P2RY1 C8A NKAIN1 KIZ WBP4 GRINA CXCR6 KIAA0513 SS18L2 RPL13A FNTA VDAC2 RPL5 PHPT1 CMTM4 MCAM DES TUBB1 SUPT5H POLE4 SF3A1 KPNA3 RPUSD4 FKBP14

Study: GSE25583
